Organism: Homo sapiens
Source: Harmonizome dataset NIBR DRUG-seq U2OS MoA Box Gene Expression Profiles
Set type: drug perturbation
Association: gene-drug perturbation associations by differential expression of gene following drug perturbation
Measurement: gene expression by RNA-seq

Increased expression (4):
TNRC18, TRAP1, CCDC142, NEFH

Set: AD-00-WA10_0.1uM
Dose=0.1uM, 1-{4-[N-(2-isopropyloxyethyl)-N-chloroacetylamino]benzoyl}-4-[2-(4-chlorophenyl)ethyl]piperazine (Novartis, 9807391)
Link: https://pubchem.ncbi.nlm.nih.gov/compound/9807391
